Organism: Homo sapiens
Source: Harmonizome dataset NIBR DRUG-seq U2OS MoA Box Gene Expression Profiles
Set type: drug perturbation
Association: gene-drug perturbation associations by differential expression of gene following drug perturbation
Measurement: gene expression by RNA-seq

Increased expression (2):
- DDIT4 (DNA damage inducible transcript 4)
- TPI1 (triosephosphate isomerase 1)

Set: BE-41-UE67_0.1uM
Dose=0.1uM, Piericidin A, Electron transport chain inhibitor;NADH oxidase inhibitors targeting NDUFAB1, NDUFS1, NDUFV1 (Novartis, 6437838)
Link: https://pubchem.ncbi.nlm.nih.gov/compound/6437838
